Organism: Homo sapiens
Source: Enrichr library LINCS L1000 Chem Pert
Set type: genes differentially expressed after treatment with a drug or compound
Resource: https://clue.io/

Up-regulated or higher (160):
CLN8, STUM, KNL1, AMDHD2, ZRSR2, CARMIL1, ZSCAN12, SLC30A10, ULK2, DR1, ERC2, C1QA, CNOT3, ZYX, ARHGAP28, CA14, CLTB, ENSA, DTNA, HOMER2, SRPK3, PPP6R1, SLC17A2, RIMS2, BMP15,
NRXN2, DYSF, POLR1HASP, ALDH1A3, ZNF783, ZNHIT2, ODR4, IFNW1, EPS8L1, ZP2, PPIA, SRC, MLNR, PLXNA1, SLC27A3, SNCA, CACNG4, CDHR1, BCL7A, ZNF83, L1CAM, HCRT, ZNHIT1, GPC1, IGKC,
ASAP2, ZNF821, POP5, MIA2, CCND2, ACSF2, SH3BP5, DNAI2, SPINK2, RPL31, PRX, SQLE, RFPL2, ZSCAN16, ADCY2, XYLB, RBCK1, SLC22A1, P2RY2, TM9SF1, ZNRF4, NALF1, COCH, CACNG5, CHGA,
PTMA, DDX31, C1QB, FOSL1, HSD17B11, CHCHD7, OTOF, HSPG2, DECR2, CAPZA2, IDH3A, PLSCR2, APOE, COPZ2, ZNF839, HEMK1, ADH5, SORBS3, CTNNAL1, MMP1, GULP1, ZPBP, CNOT8, H2BC8, WFDC8,
SLC3A2, HAVCR1, CEP68, IL22RA1, DTX2, PLS3, LDLR, SRGN, ITGBL1, ITGA5, FERRY3, SOD2, RNASEH2A, FAM149B1, ZNF84, CCL25, HEBP1, PLXDC1, KRT16, IFI44L, SERPINB3, ARID5B, SNAPC3, APEH, CLU,
PLP1, SSTR3, SLC29A1, CCKAR, ERLIN1, SLC38A7, ZNF91, ZNF862, NOL7, IER3IP1, ZZEF1, NAV2, SPPL2B, ATXN2L, MYLK, RFX1, BNC2, DPF2, C5, JPT2, ELF5, ZNF93, COL4A3, CEP72, P2RY14,
PODXL, FZD1, PPFIBP2, ITGA6, POLR3F, DEFB1, GRIK1, SLC38A6, ATG3, CEP104

Down-regulated or lower (84):
ABCF3, ACOT7, ADAM5, ADAMTS9, ADM, ADRB2, ADSS2, AKR1C1, ALX3, ANGPT1, AP3S2, APOE, ATP2B2, ATXN7L1, B4GALT1, B4GALT4, BACE2, BECN1, BMP7, BSPRY, BTBD3, BZW1, CALCOCO1, CASP3, CASP7,
CCDC25, CCDC81, CCL5, CDKN2A, CLUL1, COPS8, DCAF7, DDB2, DLG3, DNAH3, DNAJB1, DPT, DUSP4, EHD1, EIF1, ETF1, EVI5, EXOC6B, FKBP4, FRY, FRZB, GAS8-AS1, GATA3, GSTZ1, H3-3B,
HADHB, HEXIM1, HGFAC, HLA-DRA, HMBS, HMGCR, HNRNPH2, IFNA2, INPP1, KPLCE, LAMA3, LIN7A, LSR, MAPKAPK2, MAPKBP1, NIPSNAP1, NPRL2, NUS1P3, PAK6, PLA2G4A, PSME2, RBM6, RECK, RSRP1, SINHCAF,
SMC4, SMNDC1, TAF4, TGFB2, TIMM17B, TPD52L2, TSPAN4, VPS26C, ZNF586

Gene set: CPC006 NCIH508 6H-BRD-K43620258-80.0
